Organism: Homo sapiens
Source: Enrichr library Table Mining of CRISPR Studies
Set type: hits from tables of published CRISPR screens

Genes (13):
CEBPA, CEBPB, GATA2, HNF1A, HNF4A, MAFB, MYOD1, NR4A2, PAX4, POU5F1, RUNX3, SOX2, TBX5

Gene set: Overrepresentation motif analysis, PMC5723091 (Table2)
Study: PMC5723091
